arachidonyltrifluoromethane-327
Homo sapiens, Enrichr library Old CMAP

Set type: genes differentially expressed after treatment with a drug or compound
Resource: http://www.broadinstitute.org/cmap/

Up-regulated or higher (100):
CASP10 LIN7C ATXN2L ZNF394 ERG28 HAP1 IGF2R HLA-DRA CTAGE9 ACTN1 ANP32B KPNB1 PBX2 CUL4B FBLN1 NADK SSH3 SMAD3 RHOD TCEA2 TBC1D4 ZNF609 C6orf47 ZER1 RBM28
SAP18 PTOV1 RNF185 PLA2G12A BTBD2 NPM3 KYAT3 SLC25A28 NR2F6 UBXN6 E2F4 MYL12B ADISSP WDR48 L1CAM TOE1 TRIO TSNAXIP1 SUSD4 RAB5C STX3 CDC42EP2 ZIC1 OLFM1 MINDY3
BMP1 GSK3A HLA-G ANP32A NEK1 ATN1 NDE1 PLEKHB2 HTR4 COBL SRP72 KHNYN CCDC85C FARP1 KPNA1 CCPG1 DDX27 ACBD4 PRB1 KRR1 ERN2 SIGMAR1 TMED1 ICAM1 SF3A2
TOB2 USF2 POP1 YIPF2 GNRH2 ATOX1 POLDIP3 MYL10 NCOR2 DYRK4 BRIX1 CFAP70 ECE1 TBC1D17 IDH3G TINAGL1 AXIN1 FASTK EID1 SLC28A2 DAAM1 ZNF277 BMPR2 RAPGEF2 LOC728855

Down-regulated or lower (100):
- CSAD (cysteine sulfinic acid decarboxylase)
- PLCD1 (phospholipase C delta 1)
- PFKFB1 (6-phosphofructo-2-kinase/fructose-2,6-biphosphatase 1)
- FAR2 (fatty acyl-CoA reductase 2)
- KRT32 (keratin 32)
- HSPB7 (heat shock protein family B (small) member 7)
- MAS1 (MAS1 proto-oncogene, G protein-coupled receptor)
- CCDC71 (coiled-coil domain containing 71)
- FSCN3 (fascin actin-bundling protein 3)
- MED31 (mediator complex subunit 31)
- SLC31A2 (solute carrier family 31 member 2)
- KIR2DS1 (killer cell immunoglobulin like receptor, two Ig domains and short cytoplasmic tail 1)
- EPHA4 (EPH receptor A4)
- PLAAT4 (phospholipase A and acyltransferase 4)
- PUS7L (pseudouridine synthase 7 like)
- AMN (amnion associated transmembrane protein)
- C1orf56 (chromosome 1 open reading frame 56)
- LRRC20 (leucine rich repeat containing 20)
- RGSL1 (regulator of G protein signaling like 1)
- CD1A (CD1a molecule)
- TRAPPC14 (trafficking protein particle complex subunit 14)
- SOX21 (SRY-box transcription factor 21)
- KIR2DL5A (killer cell immunoglobulin like receptor, two Ig domains and long cytoplasmic tail 5A)
- PIEZO2 (piezo type mechanosensitive ion channel component 2)
- CHRNB2 (cholinergic receptor nicotinic beta 2 subunit)
- ZBTB39 (zinc finger and BTB domain containing 39)
- LOC100272216
- DGCR11 (DiGeorge syndrome critical region gene 11)
- KIR2DL3 (killer cell immunoglobulin like receptor, two Ig domains and long cytoplasmic tail 3)
- NOX5 (NADPH oxidase 5)
- PCSK7 (proprotein convertase subtilisin/kexin type 7)
- LOC100288007
- HERPUD1 (homocysteine inducible ER protein with ubiquitin like domain 1)
- SIGLEC15 (sialic acid binding Ig like lectin 15)
- MYOZ3 (myozenin 3)
- CDC42EP1 (CDC42 effector protein 1)
- CYP2B7P (cytochrome P450 family 2 subfamily B member 7, pseudogene)
- IGKV1D-13 (immunoglobulin kappa variable 1D-13)
- GSTA3 (glutathione S-transferase alpha 3)
- ZNF408 (zinc finger protein 408)
- TUBA4B (tubulin alpha 4b)
- LRRC49 (leucine rich repeat containing 49)
- FOXRED2 (FAD dependent oxidoreductase domain containing 2)
- MCHR1 (melanin concentrating hormone receptor 1)
- BATF3 (basic leucine zipper ATF-like transcription factor 3)
- APCS (amyloid P component, serum)
- RNF39 (ring finger protein 39)
- SEMA7A (semaphorin 7A (JohnMiltonHagen blood group))
- MUL1 (mitochondrial E3 ubiquitin protein ligase 1)
- RAMP1 (receptor activity modifying protein 1)
- TSPO2 (translocator protein 2)
- TBR1 (T-box brain transcription factor 1)
- WDR13 (WD repeat domain 13)
- STAC (SH3 and cysteine rich domain)
- DGKD (diacylglycerol kinase delta)
- GMIP (GEM interacting protein)
- PTBP2 (polypyrimidine tract binding protein 2)
- FOXO1 (forkhead box O1)
- NRSN2 (neurensin 2)
- TAOK1 (TAO kinase 1)
- PHACTR4 (phosphatase and actin regulator 4)
- GNAT3 (G protein subunit alpha transducin 3)
- SCIN (scinderin)
- GCKR (glucokinase regulator)
- KLHL3 (kelch like family member 3)
- PRDM11 (PR/SET domain 11)
- TMEM39B (transmembrane protein 39B)
- PLA2G2A (phospholipase A2 group IIA)
- VPS39 (VPS39 subunit of HOPS complex)
- FMO6P (flavin containing dimethylaniline monoxygenase 6, pseudogene)
- DSG3 (desmoglein 3)
- AKR1B1 (aldo-keto reductase family 1 member B)
- ATP1B2 (ATPase Na+/K+ transporting subunit beta 2)
- OR12D2 (olfactory receptor family 12 subfamily D member 2)
- BBOF1 (basal body orientation factor 1)
- RBP1 (retinol binding protein 1)
- FXYD6 (FXYD domain containing ion transport regulator 6)
- SYT2 (synaptotagmin 2)
- GLRA2 (glycine receptor alpha 2)
- IL15RA (interleukin 15 receptor subunit alpha)
- CDK5RAP2 (CDK5 regulatory subunit associated protein 2)
- MED9 (mediator complex subunit 9)
- PC (pyruvate carboxylase)
- LUZP1 (leucine zipper protein 1)
- STIMATE (STIM activating enhancer)
- GJB1 (gap junction protein beta 1)
- PHOX2B (paired like homeobox 2B)
- LGALS13 (galectin 13)
- ACYP1 (acylphosphatase 1)
- KLHL12 (kelch like family member 12)
- PTPRN (protein tyrosine phosphatase receptor type N)
- DAPP1 (dual adaptor of phosphotyrosine and 3-phosphoinositides 1)
- RBM4B (RNA binding motif protein 4B)
- TMEM62 (transmembrane protein 62)
- AIM2 (absent in melanoma 2)
- PICK1 (protein interacting with PRKCA 1)
- TAP1 (transporter 1, ATP binding cassette subfamily B member)
- KIR3DS1 (killer cell immunoglobulin like receptor, three Ig domains and short cytoplasmic tail 1)
- ABLIM3 (actin binding LIM protein family member 3)
- DNASE1L2 (deoxyribonuclease 1 like 2)
